Organism: Homo sapiens
Source: Harmonizome dataset Tahoe Therapeutics Tahoe 100M Perturbation Atlas
Set type: drug perturbation
Association: gene-drug perturbation associations by differential expression of gene following drug perturbation
Measurement: gene expression by RNA-seq

Increased expression (100):
- NAMPT (nicotinamide phosphoribosyltransferase)
- RICTOR (RPTOR independent companion of MTOR complex 2)
- HIF1A (hypoxia inducible factor 1 subunit alpha)
- FNDC3B (fibronectin type III domain containing 3B)
- MAP4K4 (mitogen-activated protein kinase kinase kinase kinase 4)
- AHR (aryl hydrocarbon receptor)
- CD109 (CD109 molecule)
- NPM1 (nucleophosmin 1)
- ZNF292 (zinc finger protein 292)
- PTK2 (protein tyrosine kinase 2)
- TXNRD1 (thioredoxin reductase 1)
- OGA (O-GlcNAcase)
- RBPJ (recombination signal binding protein for immunoglobulin kappa J region)
- EPS8 (EGFR pathway substrate 8, signaling adaptor)
- SUCO (SUN domain containing ossification factor)
- RNF145 (ring finger protein 145)
- UBR5 (ubiquitin protein ligase E3 component n-recognin 5)
- RBM39 (RNA binding motif protein 39)
- PRRC2C (proline rich coiled-coil 2C)
- WAC (WW domain containing adaptor with coiled-coil)
- RTN4 (reticulon 4)
- TMEM156 (transmembrane protein 156)
- NEK7 (NIMA related kinase 7)
- CENPF (centromere protein F)
- DST (dystonin)
- TPR (translocated promoter region, nuclear basket protein)
- GPCPD1 (glycerophosphocholine phosphodiesterase 1)
- PPP2R2A (protein phosphatase 2 regulatory subunit Balpha)
- TRIO (trio Rho guanine nucleotide exchange factor)
- BIRC6 (baculoviral IAP repeat containing 6)
- KMT2C (lysine methyltransferase 2C)
- SMAD3 (SMAD family member 3)
- GBE1 (1,4-alpha-glucan branching enzyme 1)
- GOLGA4 (golgin A4)
- ZFAND3 (zinc finger AN1-type containing 3)
- RB1CC1 (RB1 inducible coiled-coil 1)
- ABCA1 (ATP binding cassette subfamily A member 1)
- PUM2 (pumilio RNA binding family member 2)
- ARID4B (AT-rich interaction domain 4B)
- FNBP1 (formin binding protein 1)
- MARCHF6 (membrane associated ring-CH-type finger 6)
- YWHAZ (tyrosine 3-monooxygenase/tryptophan 5-monooxygenase activation protein zeta)
- SEC23A (SEC23 homolog A, COPII component)
- JMJD1C (jumonji domain containing 1C)
- SPAG9 (sperm associated antigen 9)
- HELZ (helicase with zinc finger)
- CUL3 (cullin 3)
- COPA (coat protein complex I subunit alpha)
- SEPTIN7 (septin 7)
- B2M (beta-2-microglobulin)
- CXCL8 (C-X-C motif chemokine ligand 8)
- TAX1BP1 (Tax1 binding protein 1)
- TBC1D8 (TBC1 domain family member 8)
- MAP3K2 (mitogen-activated protein kinase kinase kinase 2)
- XPO1 (exportin 1)
- SPTBN1 (spectrin beta, non-erythrocytic 1)
- MIS18BP1 (MIS18 binding protein 1)
- ETNK1 (ethanolamine kinase 1)
- CDC73 (cell division cycle 73)
- CARD16 (caspase recruitment domain family member 16)
- RAB1A (RAB1A, member RAS oncogene family)
- SRPK2 (SRSF protein kinase 2)
- WDR43 (WD repeat domain 43)
- ANKRD28 (ankyrin repeat domain 28)
- MKI67 (marker of proliferation Ki-67)
- LIFR (LIF receptor subunit alpha)
- ACBD3 (acyl-CoA binding domain containing 3)
- ERBIN (erbb2 interacting protein)
- DENND5B (DENN domain containing 5B)
- UGCG (UDP-glucose ceramide glucosyltransferase)
- ETV6 (ETS variant transcription factor 6)
- CDC42BPA (CDC42 binding protein kinase alpha)
- PSMD14 (proteasome 26S subunit, non-ATPase 14)
- PSME4 (proteasome activator subunit 4)
- TENT2 (terminal nucleotidyltransferase 2)
- UBE2D3 (ubiquitin conjugating enzyme E2 D3)
- MATR3 (matrin 3)
- ENAH (ENAH actin regulator)
- YME1L1 (YME1 like 1 ATPase)
- DHX9 (DExH-box helicase 9)
- AFDN (afadin, adherens junction formation factor)
- FMNL2 (formin like 2)
- AFF4 (ALF transcription elongation factor 4)
- ZC3H11A (zinc finger CCCH-type containing 11A)
- RUNX2 (RUNX family transcription factor 2)
- ELF2 (E74 like ETS transcription factor 2)
- TFG (trafficking from ER to golgi regulator)
- MAP3K5 (mitogen-activated protein kinase kinase kinase 5)
- EZR (ezrin)
- LRRFIP2 (LRR binding FLII interacting protein 2)
- CHD1 (chromodomain helicase DNA binding protein 1)
- TPD52 (tumor protein D52)
- RAB18 (RAB18, member RAS oncogene family)
- LCORL (ligand dependent nuclear receptor corepressor like)
- LUC7L3 (LUC7 like 3 pre-mRNA splicing factor)
- TXNIP (thioredoxin interacting protein)
- HNRNPU (heterogeneous nuclear ribonucleoprotein U)
- MKLN1 (muskelin 1)
- B4GALT5 (beta-1,4-galactosyltransferase 5)
- ZNF148 (zinc finger protein 148)

Decreased expression (100):
- NRG1 (neuregulin 1)
- HMGA2 (high mobility group AT-hook 2)
- PTGS2 (prostaglandin-endoperoxide synthase 2)
- GAPDH (glyceraldehyde-3-phosphate dehydrogenase)
- HSP90B1 (heat shock protein 90 beta family member 1)
- FN1 (fibronectin 1)
- CYP1B1 (cytochrome P450 family 1 subfamily B member 1)
- MT2A (metallothionein 2A)
- VCL (vinculin)
- PTMA (prothymosin alpha)
- INTS6 (integrator complex subunit 6)
- TPT1 (tumor protein, translationally-controlled 1)
- TMSB10 (thymosin beta 10)
- PALLD (palladin, cytoskeletal associated protein)
- HLA-B (major histocompatibility complex, class I, B)
- NDRG1 (N-myc downstream regulated 1)
- HSP90AA1 (heat shock protein 90 alpha family class A member 1)
- FTL (ferritin light chain)
- ACTG1 (actin gamma 1)
- EGR1 (early growth response 1)
- GLIS3 (GLIS family zinc finger 3)
- ASPH (aspartate beta-hydroxylase)
- SYT1 (synaptotagmin 1)
- SQSTM1 (sequestosome 1)
- LRRC23 (leucine rich repeat containing 23)
- ZC3HAV1 (zinc finger CCCH-type containing, antiviral 1)
- RPS19 (ribosomal protein S19)
- AEBP2 (AE binding protein 2)
- SLC25A37 (solute carrier family 25 member 37)
- RPL35A (ribosomal protein L35a)
- RPL37A (ribosomal protein L37a)
- RPS29 (ribosomal protein S29)
- PDLIM5 (PDZ and LIM domain 5)
- ZSWIM6 (zinc finger SWIM-type containing 6)
- SEMA4A (semaphorin 4A)
- LOXL2 (lysyl oxidase like 2)
- S100A10 (S100 calcium binding protein A10)
- IFI27 (interferon alpha inducible protein 27)
- IER3 (immediate early response 3)
- RPL31 (ribosomal protein L31)
- ITGA3 (integrin subunit alpha 3)
- IGFBP3 (insulin like growth factor binding protein 3)
- P4HB (prolyl 4-hydroxylase subunit beta)
- RPLP2 (ribosomal protein lateral stalk subunit P2)
- FAM20C (FAM20C golgi associated secretory pathway kinase)
- HLA-A (major histocompatibility complex, class I, A)
- UQCRB (ubiquinol-cytochrome c reductase binding protein)
- DUSP6 (dual specificity phosphatase 6)
- AHRR (aryl hydrocarbon receptor repressor)
- MMP13 (matrix metallopeptidase 13)
- RAI14 (retinoic acid induced 14)
- IFI6 (interferon alpha inducible protein 6)
- SOX5 (SRY-box transcription factor 5)
- RPS27 (ribosomal protein S27)
- RPL12 (ribosomal protein L12)
- RABGEF1 (RAB guanine nucleotide exchange factor 1)
- PDIA4 (protein disulfide isomerase family A member 4)
- KCNMA1 (potassium calcium-activated channel subfamily M alpha 1)
- EXT1 (exostosin glycosyltransferase 1)
- RPS8 (ribosomal protein S8)
- TGFB1 (transforming growth factor beta 1)
- FBN1 (fibrillin 1)
- JUN (Jun proto-oncogene, AP-1 transcription factor subunit)
- TFPI2 (tissue factor pathway inhibitor 2)
- TENM4 (teneurin transmembrane protein 4)
- RPL34 (ribosomal protein L34)
- NTN4 (netrin 4)
- IFI16 (interferon gamma inducible protein 16)
- EIF1 (eukaryotic translation initiation factor 1)
- RPS3 (ribosomal protein S3)
- IRF2BP2 (interferon regulatory factor 2 binding protein 2)
- PIM3 (Pim-3 proto-oncogene, serine/threonine kinase)
- POU2F2 (POU class 2 homeobox 2)
- CALR (calreticulin)
- ABR (ABR activator of RhoGEF and GTPase)
- RPS24 (ribosomal protein S24)
- GFPT2 (glutamine--fructose-6-phosphate transaminase 2)
- RPL19 (ribosomal protein L19)
- MCL1 (MCL1 apoptosis regulator, BCL2 family member)
- RPL9 (ribosomal protein L9)
- IL6 (interleukin 6)
- PHLDA1 (pleckstrin homology like domain family A member 1)
- SLC35F3 (solute carrier family 35 member F3)
- ENO2 (enolase 2)
- KRT81 (keratin 81)
- LOC102724023 (glutamine amidotransferase class 1 domain containing 3B)
- GNAS (GNAS complex locus)
- RPS21 (ribosomal protein S21)
- TPM4 (tropomyosin 4)
- RPS6 (ribosomal protein S6)
- ZBTB20 (zinc finger and BTB domain containing 20)
- GJA1 (gap junction protein alpha 1)
- LOC112694756 (uncharaterized LOC112694756)
- ACOXL (acyl-CoA oxidase like)
- RBMS3 (RNA binding motif single stranded interacting protein 3)
- RPL7A (ribosomal protein L7a)
- C6orf62 (chromosome 6 open reading frame 62)
- SRRM2 (serine/arginine repetitive matrix 2)
- ATP1B1 (ATPase Na+/K+ transporting subunit beta 1)
- LAMB3 (laminin subunit beta 3)

Gene list: crizotinib_SW 900
crizotinib perturbation in SW 900 cell line (Tahoe Therapeutics)
